Set: NS 3763
Species: Homo sapiens
Database: Harmonizome dataset DeepCoverMOA Drug Mechanisms of Action
Link: https://pubchem.ncbi.nlm.nih.gov/compound/4359312
Set type: drug perturbation
Association: gene-small molecule associations by differential expression of gene following small molecule perturbation
Measurement: protein expression by mass spectrometry

High expression (100):
CELSR3, UPRT, FAM171A1, SIMC1, SULF2, MFSD8, CD151, C1orf50, MTF1, ARL16, TMEM106C, PRIMPOL, FBLIM1, C15orf61, ABHD17C, NAT1, BRWD1, ELFN1, MLXIPL, FAM110A, ISL2, KPNA5, USPL1, METTL9, TTPA,
COBLL1, TADA2A, PRMT2IP, LRRC49, COQ10B, MICB, MDK, FAM161A, MYL9, ZNF551, MCEE, DUSP7, TRAM2, PLAAT3, SSNA1, WWC2, HSD11B2, CDC42SE2, SLC19A2, MLH3, TFAP4, GLRX5, TNIP2, SON, SLC2A4RG,
CFAP47, ZNF106, PPTC7, SCLT1, CDC34, SYTL3, ANKH, RAP1GAP2, PRRX2, ZIC2, LCORL, TFCP2L1, TRIM9, CYB5A, CCDC170, DEPDC7, PDCD7, RNF115, ODC1, RXRG, CCP110, PIF1, ZCCHC24, TMEM87B, HOMEZ,
TXN2, MKRN4P, GTSF1, ZUP1, NEK2, F3, CENPN, PMF1, HDIP1, DNAH6, SPIDR, OSER1, NET1, H3-3A, RGN, CCDC138, DPYSL2, RPGR, KLHL21, IL10RB, PEG10, DNAH9, MIEN1, ARHGEF39, PIP5K1C

Low expression (100):
ZNF264 PDGFA ULK1 HECW2 HSCB SMARCD3 ADGRG6 CDKN1A LEPROTL1 BMAL1 CTSL PPARD MRC2 ZNF362 CCDC158 CPE ULBP1 AP5Z1 CREG1 GBA2 TM7SF2 BTBD3 PLA2G6 ANTKMT WWC3
PMFBP1 YPEL5 ALK FBXO17 ZNF76 PSEN2 LMF1 SEMA3B ZNF513 GALT SCMH1 ESYT2 TMEM135 HBA1 WASF2 DHRS1 CDK11A P2RX4 ENPP5 FN1 SLC49A4 BDP1 CALB2 CKM ZNF689
PRDM2 AP1S2 ICAM5 TMEM200A GDF15 THAP3 ITM2B NR1D2 SPPL2B GTF3A TRAF5 RPP25 RPP21 DZIP3 ANKRD22 B3GALNT1 KALRN SEMA3C PTPRD ANKRD44 PTPN18 PPM1L TMC6 JARID2 CBX7
GNPAT GID4 TIGD1 APOE TTC9C ZFPM1 PCGF5 MMP14 SUGCT SH3BP2 PPP4R4 TRIB3 PSMB10 SEC22A RAB6D NDUFA11 GLRX ADAT3 MARK4 MLLT3 CBARP FAM241A FTL FURIN F5
